Organism: Homo sapiens
Source: Enrichr library LINCS L1000 CRISPR KO Consensus Sigs
Set type: genes differentially expressed after knockdown, knockout, mutation or overexpression of the named gene
Resource: https://maayanlab.cloud/sigcom-lincs/#/Download

Up-regulated or higher (247):
ENAH, PBX3, PCOLCE2, VLDLR, KCNN2, WDR26, SLC16A4, GALNT10, CSGALNACT1, MAF, FZD5, CHMP2A, S100A8, NACC2, ZFPM2, LGR4, IVL, EIF5, MS4A3, CLCA2, FZD3, DOCK4, WNT5A, BICD1, RASSF2,
SCG2, CELSR1, CEACAM6, NR4A2, RREB1, SATB2, SOX13, EGR2, EMX2, MS4A4A, IGFBP2, CLIC3, KLK8, SLC7A11, FERMT1, AMIGO2, SIK1, BHLHE41, ADI1, SPRR1B, PTPRO, UGT2B15, AOPEP, S100A7, RHCG,
ZFP36, PCSK5, PI3, ME1, CDH19, PRKCA, SPON1, MAP7, ZNF589, SRC, PTPRZ1, MAP3K5, MED1, C1QA, BRD7, KLK6, CST6, FCGR2A, YTHDF1, NQO1, PCK1, ABCG2, KLK7, GPR87, TOX3,
CHP1, RESF1, COXFA4L2, LEF1, KLK10, CSTA, IVNS1ABP, SSR3, INSM1, UGT2B17, SEMA3C, LY6D, LARP1, NCOA6, BAALC, IGLL1, GSR, CD14, CLC, ZEB1, HOPX, RB1, CDC42SE1, ADAM28, CDH2,
FRMD4B, DIPK1A, GATA6, EFEMP1, MUC2, POPDC3, AKR1B10, CEACAM5, MMP10, AEBP1, BMP7, ADCY7, SAMSN1, ATP10B, KRT81, OLR1, NLGN4X, GALNT7, TFRC, BRINP3, MS4A6A, RGCC, PDE8B, PTBP3, BNC2,
ACOX2, HSD17B11, ZSCAN31, FEZ1, LYPD1, ACLY, TLN1, SPRR1A, LRP4, RPL10, LTBP2, PDZD2, VSIG4, ANOS1, KRT6A, MMP3, CEMIP, STX4, TPM4, WT1, FAR2, TMEM255A, MED24, EPYC, KLHDC8A,
MCL1, GRB7, ALOX5AP, PLAT, PMP2, COLEC12, CXCL11, SNAPC3, FOXL2, AHNAK, LGALS4, TYRP1, STON1, ALDH5A1, PLP1, TOMM20, ADAMTS1, LAMA4, CXCL5, ABCC4, SORBS1, TGM2, CES1, SERPINB3, SERPINB4,
MYRF, PFKFB3, ALDH3A1, BCAT1, SMC1A, FUT1, FCGBP, SPRR3, CHST11, MATN2, CYB5A, MID1, LRRN3, SOX11, GPX2, MMP12, S100A10, TMPRSS4, CALML3, GPM6A, GSDMB, SPRR2B, UGT2B4, SFRP4, HEPH,
DPYSL3, C1QB, PRTN3, MAPKAPK5, GAS1, LCP2, KLK5, FOSL2, KIAA0232, CYP7A1, SEMA4D, ITGAM, TCIRG1, HOXB2, NSG1, CLTB, FHOD3, NME4, UCHL1, ATP2B4, FUT3, CRCT1, HSD11B2, ALDH3A2, GBP2,
PITX1, RNASE2, GPR137B, FLG, TDO2, THBS1, RUBCNL, GBP1, SULF1, SERPINB1, NPIPB3, MBOAT2, CKAP4, ROBO1, IRS2, NRCAM, PAGE4, ADAMTS5, TARBP1, S100A9, SLC7A7, SSPN

Down-regulated or lower (239):
A2M, ABHD17A, ABHD3, ACSL3, ACTA1, AGL, ANKRD28, APOBEC3B, ARHGAP29, ARHGEF40, ARMCX1, ARMCX2, ARMCX3, ARMCX6, ASNS, ASRGL1, BANK1, BEX1, BIRC3, BMP4, BST2, BTG2, C4BPA, CAMKK2, CAPG,
CBX6, CCL19, CD19, CD36, CD48, CD79A, CDCA4, CDKN2A, CEP57, CFB, CHI3L2, CHMP4A, CILP, CKS2, CLDN3, CLEC3B, COL2A1, COL6A2, CPB1, CRLF1, CXCL13, CXCL14, DBI, DDAH1, DENND2D,
DHRS2, DKK1, DLC1, DLK1, DMBT1, DNAJA3, DNAJC12, DPT, DUSP5, EFHD1, ELF5, ELN, ENO3, ENPP1, EVA1B, FABP4, FAM234B, FARP1, FGF13, FGFR1, FKBP11, FKBP1B, FOS, FSTL1, FUCA1,
G0S2, GATA2, GEM, GNA11, GNAS, GNG10, GPC3, GRB14, GSTM3, HAT1, HDAC9, HEBP1, HERC6, HEXB, HMGB1, HOXC6, HSPA1A, ICAM2, ID1, IFI30, IFI44, IFI44L, IFI6, IFIT1, IFIT2,
IFIT5, IFITM1, IFITM2, IKZF1, IL2RB, IL6ST, ING3, INPP5A, IRF7, IRF9, ISG15, ITPR3, JCHAIN, KAZN, KCNJ15, KCTD14, KDELR3, KIF2C, KLF10, KRT14, KRT17, KRT19, LDOC1, LGALS1, LGALS3,
LTB, LTF, LY6E, LYPLA1, LYZ, MCOLN1, MEF2C, MICU2, MIOS, MMP7, MMP9, MOK, MS4A1, MT1E, MT1F, MT1G, MT1H, MT1HL1, MX1, MYBL1, MYBPC1, NFKBIE, NPTXR, NPY, NPY1R,
NR2F2, NRGN, NRIP3, NUP58, OAS1, OAS2, OAS3, OLFM1, OXR1, P4HTM, PACSIN2, PDE2A, PDP1, PDPK1, PEG10, PF4, PFN2, PHACTR2, PKIA, PLAAT3, PLAAT4, PLAGL1, PLIN2, PLSCR1, POLE2,
POU2AF1, PPARG, PPBP, PPIF, PPM1D, PPP1R1A, PRDX2, PRKCZ, PROM1, PSPC1, PTK2, PTX3, RASGRP1, RBBP8, RBX1, RELB, RGS16, RGS4, RNF167, RTL8C, RTN2, RYBP, S100A4, SCUBE2, SDC4,
SERPINI1, SF3B5, SFRP1, SGCE, SIRT3, SLC29A1, SLC38A1, SLC39A6, SMARCA1, SNAP25, SOBP, SORBS2, SPIB, STAT1, STC2, TACSTD2, TBC1D9, TBX3, TCEAL9, TFPI2, THY1, TMEM243, TMEM70, TMSB15A, TNNI2,
TRAF4, TRIB3, TRIM37, TSC22D3, TSPYL5, TTC39A, TXNIP, UBR7, USP13, VRK1, VTCN1, ZBTB18, ZBTB35, ZNF593

Gene list: PILRB
